# BRD-K65182930_NVP-AUY922_MCF7_24_h_1.11_um

Organism: Homo sapiens
Source: Harmonizome dataset LINCS L1000 CMAP Signatures of Differentially Expressed Genes for Small Molecules
Set type: small molecule perturbation
Association: gene-small molecule associations by differential expression of gene following small molecule perturbation
Measurement: gene expression by L1000 assay

Increased expression (137):
CD59 HMGCR ERBB4 BNIP3L ALDH1A1 P4HA1 GPX3 RARRES1 GABARAPL1 THSD7A GBE1 FXR1 MAOA AGR2 ARMCX1 CGA TNFSF10 SCPEP1 FADS1 CES1 WSB1 MAP2K6 PLAAT4 HLA-E HPGD
TBX3 CD46 KLHDC10 CRYZ NUCB2 1060P11.3 CTDSP2 RAB17 HMGN3 CYP4B1 C1orf115 YPEL5 ABCC5 HCLS1 ME1 VTCN1 BAZ2B IDO1 PLD3 MFAP5 SELENOP HEY1 SFRP1 HOXB7 UCP2
PEG10 PROM1 SORBS3 FOXO4 PDCD4 HTR2B SLC5A3 PIK3R3 AKAP9 QPRT GLRX UCHL1 DNAJB9 KLHL24 C1QB HOXA5 LXN CITED2 ABHD4 UBXN7 PIR CCDC28A NRCAM GOLGB1 NFE2L1
ST6GAL1 PNRC1 RPL31 IRS2 EPCAM RBP1 FN1 HSP90B1 STC1 CDH3 EFCAB14 SLC26A2 SCNN1A SCGB2A1 AFF1 VAV3 IGL NPTX2 MEIS1 C1QA TXNIP SAT1 DDIT4 SC5D TCIM
P4HA2 GULP1 LDHB ARID4B RPL22 HMGCS1 FOXJ3 ADI1 GOLPH3L IGFBP3 COL1A2 SGCE CD163 WFDC2 PNMA8A COL4A5 CXCR4 CP BEX1 TFAP2A NEDD4L HSD17B11 RNASE1 STOM MLLT11
WIPI1 CCNG2 COL1A1 SDCBP ZMYND8 GATA2 DNAJB6 FOLR1 ARL6IP5 CCNG1 HBP1 LPGAT1

Decreased expression (122):
- EGR3 (early growth response 3)
- SLC37A4 (solute carrier family 37 member 4)
- NUDT1 (nudix hydrolase 1)
- AREG (amphiregulin)
- SERPINE2 (serpin family E member 2)
- INPP4B (inositol polyphosphate-4-phosphatase type II B)
- SLC5A6 (solute carrier family 5 member 6)
- FHL1 (four and a half LIM domains 1)
- CDCA4 (cell division cycle associated 4)
- NPM3 (nucleophosmin/nucleoplasmin 3)
- JPT1 (Jupiter microtubule associated homolog 1)
- SOX9 (SRY-box transcription factor 9)
- TAGLN (transgelin)
- PNP (purine nucleoside phosphorylase)
- AKAP12 (A-kinase anchoring protein 12)
- LOXL1 (lysyl oxidase like 1)
- SPRED2 (sprouty related EVH1 domain containing 2)
- ISG15 (ISG15 ubiquitin like modifier)
- ADRB2 (adrenoceptor beta 2)
- TIPIN (TIMELESS interacting protein)
- EXOSC2 (exosome component 2)
- PPA1 (inorganic pyrophosphatase 1)
- PPRC1 (PPARG related coactivator 1)
- NXT1 (nuclear transport factor 2 like export factor 1)
- PRPF19 (pre-mRNA processing factor 19)
- MRTO4 (MRT4 homolog, ribosome maturation factor)
- ACTN1 (actinin alpha 1)
- TUBB2A (tubulin beta 2A class IIa)
- PAFAH1B3 (platelet activating factor acetylhydrolase 1b catalytic subunit 3)
- PRIM1 (DNA primase subunit 1)
- NME1 (NME/NM23 nucleoside diphosphate kinase 1)
- PRR7 (proline rich 7, synaptic)
- KRT23 (keratin 23)
- CCDC85B (coiled-coil domain containing 85B)
- HNRNPAB (heterogeneous nuclear ribonucleoprotein A/B)
- MCM3 (minichromosome maintenance complex component 3)
- FUT4 (fucosyltransferase 4)
- CDC25A (cell division cycle 25A)
- CA2 (carbonic anhydrase 2)
- RANBP1 (RAN binding protein 1)
- IPO4 (importin 4)
- MYC (MYC proto-oncogene, bHLH transcription factor)
- TUBB4B (tubulin beta 4B class IVb)
- AGT (angiotensinogen)
- RPIA (ribose 5-phosphate isomerase A)
- KLF4 (KLF transcription factor 4)
- RRM2 (ribonucleotide reductase regulatory subunit M2)
- NOP56 (NOP56 ribonucleoprotein)
- GINS2 (GINS complex subunit 2)
- HOPX (HOP homeobox)
- MCM6 (minichromosome maintenance complex component 6)
- RNASEH2A (ribonuclease H2 subunit A)
- ACTB (actin beta)
- TRIM14 (tripartite motif containing 14)
- EIF4EBP1 (eukaryotic translation initiation factor 4E binding protein 1)
- S100A7 (S100 calcium binding protein A7)
- PDSS1 (decaprenyl diphosphate synthase subunit 1)
- CDC6 (cell division cycle 6)
- CDC42 (cell division cycle 42)
- F12 (coagulation factor XII)
- PCNA (proliferating cell nuclear antigen)
- E2F2 (E2F transcription factor 2)
- SMAD3 (SMAD family member 3)
- KANK1 (KN motif and ankyrin repeat domains 1)
- SUB1 (SUB1 regulator of transcription)
- SRM (spermidine synthase)
- FEN1 (flap structure-specific endonuclease 1)
- KRT6B (keratin 6B)
- DHFR (dihydrofolate reductase)
- FABP5 (fatty acid binding protein 5)
- DESI1 (desumoylating isopeptidase 1)
- PDXK (pyridoxal kinase)
- FAM216A (family with sequence similarity 216 member A)
- GATM (glycine amidinotransferase)
- DONSON (DNA replication fork stabilization factor DONSON)
- TUBA4A (tubulin alpha 4a)
- LAGE3 (L antigen family member 3)
- HOMER2 (homer scaffold protein 2)
- ENC1 (ectodermal-neural cortex 1)
- CSTA (cystatin A)
- PGAM1 (phosphoglycerate mutase 1)
- PHLDA2 (pleckstrin homology like domain family A member 2)
- ADISSP (adipose secreted signaling protein)
- KLF6 (KLF transcription factor 6)
- TSEN2 (tRNA splicing endonuclease subunit 2)
- DRAP1 (DR1 associated protein 1)
- AMDHD2 (amidohydrolase domain containing 2)
- METRN (meteorin, glial cell differentiation regulator)
- ASNS (asparagine synthetase (glutamine-hydrolyzing))
- PHLDA1 (pleckstrin homology like domain family A member 1)
- MCM2 (minichromosome maintenance complex component 2)
- MCM5 (minichromosome maintenance complex component 5)
- JUN (Jun proto-oncogene, AP-1 transcription factor subunit)
- C1orf116 (chromosome 1 open reading frame 116)
- LSM7 (LSM7 homolog, U6 small nuclear RNA and mRNA degradation associated)
- NMU (neuromedin U)
- MELK (maternal embryonic leucine zipper kinase)
- PCK2 (phosphoenolpyruvate carboxykinase 2, mitochondrial)
- PEA15 (proliferation and apoptosis adaptor protein 15)
- KRT14 (keratin 14)
- NOP16 (NOP16 nucleolar protein)
- MYBL1 (MYB proto-oncogene like 1)
- RPA3 (replication protein A3)
- DTL (denticleless E3 ubiquitin protein ligase adapter)
- KRT1 (keratin 1)
- ALOX5 (arachidonate 5-lipoxygenase)
- RFC2 (replication factor C subunit 2)
- SERPINB5 (serpin family B member 5)
- TOR3A (torsin family 3 member A)
- SERPINB2 (serpin family B member 2)
- TLCD3A (TLC domain containing 3A)
- NHP2 (NHP2 ribonucleoprotein)
- GYG1 (glycogenin 1)
- EREG (epiregulin)
- IFI44L (interferon induced protein 44 like)
- RUVBL1 (RuvB like AAA ATPase 1)
- SFN (stratifin)
- CENPU (centromere protein U)
- MCM4 (minichromosome maintenance complex component 4)
- CDC45 (cell division cycle 45)
- FAH (fumarylacetoacetate hydrolase)
- TIAM1 (TIAM Rac1 associated GEF 1)
